Set: BRD-K05104363_PD-184352_HT29_24_h_0.04_um
Species: Homo sapiens
Database: Harmonizome dataset LINCS L1000 CMAP Signatures of Differentially Expressed Genes for Small Molecules
Set type: small molecule perturbation
Association: gene-small molecule associations by differential expression of gene following small molecule perturbation
Measurement: gene expression by L1000 assay

Increased expression (63):
1060P11.3, ACKR3, AKR1C3, ALOX5, ATM, ATP9A, BEX4, BLNK, CD200, CD24, CDK5RAP3, CLCA2, CXADR, CYP4B1, DAPK1, DNTT, DTX4, F13A1, FABP6, FAM13A, FHL1, FOLR1, GABRE, GSDMB, HLA-DQA1,
HMGN3, IDH1, IGHM, IL7R, ITM2C, JCHAIN, KRT7, MEF2C, MTSS1, MYLK, PBXIP1, PHYH, POU2AF1, PTPRK, RETREG1, RND3, RPP38, S100A8, S100A9, SCGB2A1, SCPEP1, SELENBP1, SEMA3C, SH3BGRL, SLC35A3,
SLPI, SNX7, TMSB15A, TOX, TPD52L1, TRIM2, TRIM22, UCP2, VDAC1, VTCN1, WDTC1, WFDC2, YPEL5

Decreased expression (37):
UBE2S, DNAJC12, EIF1AX, TUBB2A, FJX1, DKK1, PDHX, COL4A2, FABP5, TIMP3, IGF2BP3, AKR7A2, CXCR4, TMEM158, NUP98, CD59, TFF1, ODC1, SLC16A1, COL9A3, PHLDA1, SRM, S100P, IER3, EAPP,
DUSP2, CD44, HOMER1, NOTCH2, CDKN2A, LPL, FOSL1, ALDH1A3, NPM3, ITPRID2, NAP1L1, AKR7A3
